Gene list: citiolone
Species: Homo sapiens
Database: Harmonizome dataset LINCS L1000 CMAP Chemical Perturbation Consensus Signatures
Set type: small molecule perturbation
Association: gene-small molecule associations by differential expression of gene following small molecule perturbation
Measurement: gene expression by L1000 assay

Increased expression (8):
- EPHB2 (EPH receptor B2)
- CNOT4 (CCR4-NOT transcription complex subunit 4)
- GLI2 (GLI family zinc finger 2)
- TLR4 (toll like receptor 4)
- RGS11 (regulator of G protein signaling 11)
- TSHR (thyroid stimulating hormone receptor)
- CASP5 (caspase 5)
- THSD7A (thrombospondin type 1 domain containing 7A)

Decreased expression (3):
- WASHC4 (WASH complex subunit 4)
- MNAT1 (MNAT1 component of CDK activating kinase)
- TESMIN (testis expressed metallothionein like protein)
